# amoxapine-4996

Organism: Homo sapiens
Source: Harmonizome dataset CMAP Signatures of Differentially Expressed Genes for Small Molecules
Set type: small molecule perturbation
Association: gene-small molecule associations by differential expression of gene following small molecule perturbation
Measurement: gene expression by microarray

Increased expression (100):
ABCB9, ABCC3, AFF2, ANKLE2, AP1S1, AP2B1, ART1, ARVCF, ATF3, BAX, BRSK2, C19orf73, CABP2, CDC14B, CFAP410, CFAP69, CLCN7, CRHR2, CSF1, DDX60, DUSP4, EGR1, EMSY, ERN2, ETV5,
FCMR, FLOT1, FLRT2, GLB1L, GMPR, GRIN1, H1-3, HERC2P3, HERC5, HIRA, HMGCS1, HYAL3, IFIT1, IL1B, INHBA, INKA2, INSIG1, IRS2, ISG20, JUN, KHSRP, KIFC1, KLF2, KLF3, LILRB3,
LMF2, LMNB1, LPIN1, MAFF, MAGOH2P, MAPK14, MFGE8, MST1, NAA80, NDUFAF5, NEAT1, NOD2, NR5A2, NRN1, OASL, OGA, PILRA, PIP5K1A, PLA2G3, PLCB1, PMAIP1, PPP3R1, PSG4, PTPN21, RAD23B,
RHBG, RNF43, RPH3A, RRBP1, RUSC2, S100A8, SEMA3B, SEMA6A, SLC30A3, SLC39A7, SLC7A11, SMG7, SOS2, SPAM1, SRCAP, SRRM2, TAF7L, THAP3, TLR5, TMEM212, TRIM31, TSC22D2, UGT2B15, UROD, WIPI1

Decreased expression (98):
- ACTG2 (actin gamma 2, smooth muscle)
- ADGRG2 (adhesion G protein-coupled receptor G2)
- ADM (adrenomedullin)
- ADORA2B (adenosine A2b receptor)
- APOD (apolipoprotein D)
- ARID3B (AT-rich interaction domain 3B)
- CASP3 (caspase 3)
- CCNT1 (cyclin T1)
- CCP110 (centriolar coiled-coil protein 110)
- CDK3 (cyclin dependent kinase 3)
- CENPB (centromere protein B)
- CHKB (choline kinase beta)
- CHRM3 (cholinergic receptor muscarinic 3)
- CHST7 (carbohydrate sulfotransferase 7)
- CIC (capicua transcriptional repressor)
- DCAF13 (DDB1 and CUL4 associated factor 13)
- DOCK4 (dedicator of cytokinesis 4)
- ENO2 (enolase 2)
- EPPK1 (epiplakin 1)
- ERMAP (erythroblast membrane associated protein (Scianna blood group))
- ESRRA (estrogen related receptor alpha)
- FAM86C1P (family with sequence similarity 86 member C1, pseudogene)
- FER (FER tyrosine kinase)
- FJX1 (four-jointed box kinase 1)
- FKBPL (FKBP prolyl isomerase like)
- GALK1 (galactokinase 1)
- HERC6 (HECT and RLD domain containing E3 ubiquitin protein ligase family member 6)
- HLA-J (major histocompatibility complex, class I, J (pseudogene))
- HS3ST3A1 (heparan sulfate-glucosamine 3-sulfotransferase 3A1)
- IDI2-AS1 (IDI2 antisense RNA 1)
- IFI27 (interferon alpha inducible protein 27)
- IFNAR1 (interferon alpha and beta receptor subunit 1)
- INCENP (inner centromere protein)
- ITPKB (inositol-trisphosphate 3-kinase B)
- KLC2 (kinesin light chain 2)
- KMT5A (lysine methyltransferase 5A)
- LHX6 (LIM homeobox 6)
- LIG3 (DNA ligase 3)
- LINS1 (lines homolog 1)
- LY6D (lymphocyte antigen 6 family member D)
- MALL (mal, T cell differentiation protein like)
- MECR (mitochondrial trans-2-enoyl-CoA reductase)
- METTL16 (methyltransferase 16, RNA N6-adenosine)
- MMACHC (metabolism of cobalamin associated C)
- MPP3 (MAGUK p55 scaffold protein 3)
- MRPL4 (mitochondrial ribosomal protein L4)
- MSX1 (msh homeobox 1)
- MTG1 (mitochondrial ribosome associated GTPase 1)
- N4BP3 (NEDD4 binding protein 3)
- NDUFA7 (NADH:ubiquinone oxidoreductase subunit A7)
- NFE2L3 (NFE2 like bZIP transcription factor 3)
- NFIC (nuclear factor I C)
- NME5 (NME/NM23 family member 5)
- NRSN2 (neurensin 2)
- NT5E (5'-nucleotidase ecto)
- P2RY6 (pyrimidinergic receptor P2Y6)
- PITX2 (paired like homeodomain 2)
- PLEKHJ1 (pleckstrin homology domain containing J1)
- PRODH (proline dehydrogenase 1)
- PRPH (peripherin)
- PRRG2 (proline rich and Gla domain 2)
- PTGES (prostaglandin E synthase)
- PTPRU (protein tyrosine phosphatase receptor type U)
- PYCR3 (pyrroline-5-carboxylate reductase 3)
- RASSF8 (Ras association domain family member 8)
- RBL1 (RB transcriptional corepressor like 1)
- RPAP1 (RNA polymerase II associated protein 1)
- RPUSD2 (RNA pseudouridine synthase domain containing 2)
- S100A9 (S100 calcium binding protein A9)
- SALL2 (spalt like transcription factor 2)
- SCAND1 (SCAN domain containing 1)
- SGK1 (serum/glucocorticoid regulated kinase 1)
- SIRT6 (sirtuin 6)
- SLC25A23 (solute carrier family 25 member 23)
- SLC26A6 (solute carrier family 26 member 6)
- STAG3L4 (STAG3 cohesin complex component like 4 (pseudogene))
- STK25 (serine/threonine kinase 25)
- SYBU (syntabulin)
- SYCP2 (synaptonemal complex protein 2)
- TAF13 (TATA-box binding protein associated factor 13)
- TK1 (thymidine kinase 1)
- TM7SF3 (transmembrane 7 superfamily member 3)
- TRAF2 (TNF receptor associated factor 2)
- TRAF5 (TNF receptor associated factor 5)
- TRIM66 (tripartite motif containing 66)
- TRNAU1AP (tRNA selenocysteine 1 associated protein 1)
- TTC4 (tetratricopeptide repeat domain 4)
- UBQLN4 (ubiquilin 4)
- URB2 (URB2 ribosome biogenesis homolog)
- USP19 (ubiquitin specific peptidase 19)
- VPS4A (vacuolar protein sorting 4 homolog A)
- WDR4 (WDR4 tRNA N7-guanosine methyltransferase non-catalytic subunit)
- XPNPEP3 (X-prolyl aminopeptidase 3)
- ZBTB6 (zinc finger and BTB domain containing 6)
- ZMAT5 (zinc finger matrin-type 5)
- ZNF219 (zinc finger protein 219)
- ZNF408 (zinc finger protein 408)
- ZSCAN31 (zinc finger and SCAN domain containing 31)
